Gene set: Adarotene
Species: Homo sapiens
Database: Enrichr library LINCS L1000 Chem Pert Consensus Sigs
Set type: genes differentially expressed after treatment with a drug or compound
Resource: https://maayanlab.cloud/sigcom-lincs/#/Download

Up-regulated or higher (242):
ABCG1, ABLIM1, ACTG2, ADIRF, ADO, AEN, AKR7A3, AMIGO2, ANXA10, AREG, ARG2, ARHGAP29, ASCC3, ASPN, ATF3, ATF4, ATF5, AVPI1, BCL2L1, BHLHE41, BIRC2, BIRC3, BLNK, BPHL, BTG1,
BTG2, BTG3, BUD31, CA2, CCN1, CCP110, CD36, CD40, CD55, CDKN1A, CEBPB, CES2, CHAC1, CIAO2B, CILP, CLDN1, CLTB, COL10A1, COX7A1, CPA3, CREB3, CREM, CSTA, CTSK, CXCL14,
CXCL8, CXCL9, CYB5R1, CYCS, DCN, DDB2, DDIT3, DEGS1, DLX2, DNAJB2, DNAJC12, DSC3, DSG1, DUSP11, DUSP14, DUSP6, DYRK3, EEF1A2, EFNA1, EGR1, EGR2, EGR3, EHD3, EIF6, ELOVL2,
ELOVL4, EMC7, EPHA2, EVI2A, FAS, FBLN2, FDXR, FEZ1, FHL2, FIS1, FLG, FOSL1, FOSL2, FUT1, GADD45A, GALE, GCH1, GDF15, GEM, GGCT, GJA1, GLRX2, GOT1, GPR87, GREM1,
GSTM3, GUK1, HAL, HBEGF, HOMER3, HOPX, HPGD, HRAS, IER5, IFI6, IFRD1, IL13RA2, IL1RAP, IL32, INHBB, IRS2, ISG15, ISG20, KLK10, KRT1, KRT10, KRT14, KRT16, KRT17, KRT2,
KRT23, KRT5, LGALS3BP, LGALS4, LRRC15, LRRN3, LSM5, LUM, LYZ, MFAP5, MICALL1, MORC4, MOSPD1, MOXD1, MRPS16, MUC5AC, MXRA5, MXRA7, MYBPC1, MYLK, NANS, NAT1, NELL2, NFKBIA, NME1,
NPTX2, NR4A2, NUP58, NVL, OAS3, OSBPL3, PCSK6, PEG10, PFDN2, PHLDA3, PIDD1, PLAAT3, PLK2, PLK3, PLPP2, PMAIP1, PNO1, PNP, POLE3, POLR2L, POMZP3, PPIF, PRNP, PRPF4, PTGER3,
PTGS2, PTP4A1, PTS, RELB, RER1, RGCC, RGS2, RPS27L, RRP12, RUNX1, S100A2, S100A4, S100A8, S100P, SAMD4A, SAT1, SCAND1, SCUBE2, SDC1, SDC4, SERPINB5, SERPINB7, SESN1, SIK1, SLC12A2,
SLC20A1, SLC31A2, SLC39A14, SLC7A5, SLCO4A1, SMOX, SNAI2, SPRY1, SRM, TAX1BP3, TESC, TFRC, TIGAR, TIMM8B, TIMP1, TIPARP, TKTL1, TM4SF4, TMC5, TMEM45A, TNFAIP3, TNFRSF10B, TNFRSF12A, TOB1, TP63,
TPD52, TPSAB1, TPSB2, TRIAP1, TRIB3, TUBB2A, TUFT1, TWIST1, TXNL4A, UFM1, UPP1, UQCR11, VNN1, ZDHHC11, ZMAT3, ZNF331, ZNF593

Down-regulated or lower (246):
TPD52L1, ALDH3A2, ASCL1, VPS13C, EPHB2, CCNF, KIF20A, NRCAM, KRT18, TARBP1, AKR1C1, WFDC2, LAPTM4B, TRIB2, BNIP3L, TTK, HMG20B, SORBS2, HMGB2, ALCAM, CP, RHOBTB3, CEP55, RAD23B, ALPL,
ENPP2, UBE4B, TMT1A, CTSC, RBBP4, TGFBR3, MYCL, CRYM, PGAM1, ENO1, AKR1C2, LBR, YWHAZ, PDZK1, SLC15A2, ID4, GPI, LPIN1, DPYSL2, NQO1, LMBRD1, LSS, SEMA4D, TUBB, ATP2B4,
PLBD1, MAGEA6, PAK4, SATB2, FOLR1, HSPD1, HS3ST1, NHERF1, CREB1, IGFBP5, ZNF277, HSP90AA1, CFI, LDAH, PLOD2, ANPEP, ADD3, PIR, FAXDC2, GLUL, SLC27A2, RTN3, G6PD, CENPF, TPM4,
CRYZL1, APOA1, CKB, CCNA2, AUTS2, RMND1, QPRT, AKR1C3, RHOB, HSPA8, CUX1, WT1, HMMR, ATP2C1, PCP4, CAPRIN1, ACLY, KDM3A, ACOX2, SETBP1, SCN3A, INSIG1, TCAF1, SRGN, ARL6IP5,
EHHADH, HSPA6, UGP2, PFKP, ALDH1A2, GCLM, PRC1, OXTR, KLF9, RARRES1, ASPM, BAG3, PRKCB, AMACR, CHD7, AQP1, C2CD2, IMPA2, ZMYM3, AGPS, PLCB1, LTBP2, MSN, SINHCAF, HNRNPA0,
CDC42EP3, GSR, CTSZ, ATP5F1C, MGP, CYP1B1, BIN1, AK4, CAP1, TGM2, HSPB1, TFPI, LEPR, TRAPPC3, CDC20, PGK1, SLCO4C1, KRT19, SERPINH1, AFF1, MAGEA12, PDIA3, SEPHS1, NDRG1, EIF4G1,
ASRGL1, CRABP1, RALBP1, LTF, KDM3B, TSPAN12, HOXA10, PCK1, TBL1XR1, TARP, CDC42EP4, TNFSF10, COG5, SERPINA3, CEACAM6, GSTA1, HK1, CCNB1, HIRA, PRUNE2, FADS2, DLGAP5, GNAL, HNRNPA2B1, SOD1,
GALNT12, FAM171A1, ABCC4, MAGEA3, UPF2, LMNB1, SELENBP1, ZMYM4, FXR1, IDH1, CA12, HSD17B11, CLDN8, OLFM4, EFEMP1, CRYAB, TM4SF1, SLC4A4, TACSTD2, HNMT, MAP2K6, HSPA1A, PELI2, PRMT2, NBN,
NR2F2, CBX1, TKT, CCNB2, CD59, GLIPR1, KIF14, YWHAQ, NYNRIN, TBC1D5, ADAM10, CNOT4, TNFRSF11B, PODXL, SELENOP, BUB1, SRSF1, LASP1, ARPC5, FERMT2, HMGCS1, GDI2, TNC, PKM, PCYOX1,
NDC1, FABP7, PTPN12, PLIN2, NR2F1, EYA1, ST6GAL1, ARHGAP17, ANXA6, ANKRD27, UCHL1, EIF1AY, CRYZ, RESF1, HTATIP2, SULT1A1, NPEPPS, MSH2, GALNT7, GNPTAB, LAMA4
